# Doxofylline-13500 uM in DMSO-Rat-Primary rat hepatocytes-1d

Organism: Rattus norvegicus
Source: Enrichr library DrugMatrix
Set type: genes differentially expressed in rat or human cells and tissues after a compound
Resource: https://ntp.niehs.nih.gov/drugmatrix/

Up-regulated or higher (257):
Abcf1, Abhd2, Abraxas2, Acaa1b, Acaa2, Acox1, Acy1, Adh1c, Agt, Ahcy, Akr1c14, Alb, Anapc11, Ap1ar, Apoa1, Apoa2, Apoa5, Arih1, Armc10, Aspg, Tat, Atf3, Atg101, Atp5mc2, Atp6ap2,
Atp6v0b, B3galnt1, Bckdhb, Brd2, Brk1, Btf3, Btg2, Bzw1, C13h1orf115, C17h6orf62-ps1, C9, Canx, Casp7, Ccdc86, Ccng1, Cd14, Cdk20, Cebpd, Cisd1, Cldnd1, Cmbl, Cnppd1, Commd6, Comt, Cops9,
Copz2, Cox5a, Creg1, Crem, Csde1, Ctsl, Cxcl1, Cxcl9, Cyb5a, Cyp1a1, Cyp2a2, Cyp2c6, Cyp3a23-3a1, Dclre1a, Ddx24, Degs1, Dennd5a, Depp1, Desi2, Dis3l, Dnajb9, Dnajc3, Dnase2b, Dpm2, Dsp,
Eef1b2, Eef2, Eif3a, Eif3h, Eif4ebp1, Enc1, Etf1, Ets2, Fabp1, Fbxl5, Fbxo7, Fbxw11, Fmo5, Fst, Furin, Gadd45a, Gars1, Gc, Gda, Gnai3, Golga4, Grn, Gtpbp2, Guk1, Haus8,
Hbp1, Hbs1l, Hectd1, Herpud1, Hip1r, Hrg, Hspa5, Hspb8, Ifrd1, Itih3, Itih4, Ivns1abp, Jtb, Kansl3, Klf4, Klf6, Klf9, Kmt5a, Lamp2, Lamtor1, Lcn2, Ldha, Lgals3, LOC100912041, Lrrfip2,
Maml3, Manba, Manf, Map2k5, Map3k12, Mapk6, Mat1a, Mgat4b, Mrpl9, Msmo1, Naxd, Ndrg1, Npc2, Npm1, Nsa2, Ntmt1, Nudt4, Nupr1, Optn, Orm1, Osbpl9, Oser1, Osgin1, P2ry2, Pacc1,
Parp16, Pbld1, Pck1, Pde4b, Pdgfa, Pdia3, Pdk4, Pdrg1, Pelo, Pgap2, Pgrmc2, Plat, Plekhb2, Plin3, Pmm2, Pmvk, Pnpla2, Pnrc2, Pole4, Pon1, Ppm1a, Ppm1b, Ppp1r15a, Ppp3r1, Prkaa1,
Psma4, Psma6, Psmd4, Pttg1ip, Pvr, Rab11a, Rab11fip5, Rassf1, Rcl1, RGD1561181, RGD1565157, Rhog, Rmi1, Rnf10, Rnf2, Rpl10a, Rpl12, Rpl23, Rpl32, Rpl6, Rps10, Rps17, Rpsa, Rsad2, Sae1,
Sar1b, Sars1, Sec22b, Secisbp2l, Sephs2, Serpina3c, Serping1, Setd3, Shb, Slc16a6, Slc17a5, Slc25a30, Slc25a52, Slc35f5, Slc38a4, Slc3a2, Sod2, Sqor, Srxn1, Ssna1, Stbd1, Stk10, Stk38, Stradb, Stx4,
Taldo1, Tatdn2, Tecpr1, Tmem183a, Tmem256, Tnf, Tollip, Tprg1l, Trir, Tsc22d2, Ttc1, Tubb5, Txn1, Txndc12, Txnl4b, Ube2b, Ube2f, Ube2g2, Ube2j1, Ubl4a, Ubqln1, Usf2, Wbp1l, Wbp2, Wdfy1,
Yae1, Ybx1, Ypel3, Zfp36l1, Zfp36l2, Zfp524, Zranb2

Down-regulated or lower (343):
Abcb6 Acads Acta1 Actl6a Actr10 Adi1 Adm Adss2 Auh Agrn Akr1a1 Akr7a3 Akt1 Alad Alcam Aldh3a2 Alg5 Anp32a Anp32e Anxa5 Apcs Apoc1 Apoe Arf4 Arhgap8
Arl6 Arl6ip5 Atp5f1a Atp5f1c Atp5f1d Atp5mc1 Atp5mc3 Atp5pb Atp5po Avpr1a Babam1 Bcap31 Bex3 Bnip3l Bri3 Bsg Bud31 C1h11orf58 C1qbp C2 Ca3 Calm2 Calm3 Cav1 Ccz1
Cd1d1 Cd276 Cd63 Cdc50a Cdh1 Cdh17 Cfi Cfl1 Cideb Cldn3 Clu Cnp Coa5 Cope Copz1 Cpb2 Cr1l Cryab Csrp1 Cstb Cxcl11 Cxcl16 Cyp1a2 Cyp2c22 Dars1
Dcakd Ddx54 Dhrs1 Dnpep Dpp4 Dstn Dync1i2 Dynll1 Ebpl Echdc1 Eci3 Egln1 Egln3 Ei24 Eif2b4 Eif4a1 Eif5b-ps1 Emc10 Enpep Ephx1 Erp29 Esd Ethe1 F10 F5
Fads1 Fads3 Fam162a Fat1 Fcf1 Fkbp1a Flna Fth1 Gabarap Gbe1 Gclc Glod4 Glul Gnb1 Gnpnat1 Gpnmb Gsta2 Gstm1 Gsta3 Gstp1 Gstt3 Hadh Havcr1 Hikeshi Hmga2 Hmgn1
Hmgn3 Hmox1 Hnrnpk Hnrnpm Hp Hprt1 Hsbp1 Hsd17b6 Hspe1 Ilk Irf7 Itm2c Itpa Jup Kcna2 Klc1 Pnp Lage3 Laptm4b Ldhal1 LOC100910973 LOC120101643 LOC685548 Lrpap1 Lsr
Ltap1 Lurap1l Mal2 Maob Marcksl1 Mdh2 Mfge8 Mgat1 Mgmt Micos10 Mif Mpc1 Mrfap1 Mrpl16 Mrpl17 Mrps16 Mrps30 Mrps31 Mrps33 Msrb1 Mtch2 Mtmr11 Myadm Myh9 Ndufa5
Ndufaf8 Ndufb10 Ndufb11 Ndufb5 Ndufb7 Ndufb8 Ndufs2 Ndufs7 Nedd4 Nfe2l2 Cbfb Ninj1 Nipsnap3a Nlgn2 Nme2 Nme3 Nsdhl Nsun2 Nudt21 Oas1k Ostf1 Palm2akap2 Pcbp1 Pdcl3 Pdk1
Pecr Pfdn1 Pgam1 Pgk1 Pgrmc1 Pkig Plaat3 Plbd2 Plk2 Plpp2 Plrg1 Pmpca Pnrc1 Pon2 Ppp2cb Ppp2r1b Prdx1 Prdx2 Prelid1 Proc Prps1 Psma2 Psma5 Psmb10 Psmb7
Psmb9 Psmc1 Psmc2 Psmd2 Psme1 Psme2 Ptcd3 Ptgr1 Ptpn21 Rab5if Rack1 Rarres2 Rbbp7 Rbis Rbm10 Rbm3 Rbm8a Rbp1 Reep6 RGD1564906 Rhoc Rnase4 Rnaset2 Rnf128 Rnls
Rnpep Rpl10 Rpl29 Rpl39 Rps11 Rps15 Rps19 Rps20 Rraga Rras S100a16 Samm50 Sdcbp Sdf4 Sdhb Selenbp1 Selenof Selenow Serbp1 Serp1 Serpina10 Serpina3n Serpinb9 Sf3b2 Sh3bgr
Shmt2 Skap2 Slain2 Slc16a3 Slc22a1 Slc22a18 Slc25a3 Slc39a4 Slc40a1 Smim14 Sms Snw1 Snx3 Sod1 Sox4 Spp2 Sptbn1 Srd5a1 Stap2 Sub1 Sult1a1 Swi5 Tagln Tagln2 Tardbp
Tbce Tceal8 Tceal9 Tcp1 Tes Tgif1 Tgm2 Tm4sf4 Tmed7 Tmem176a Tmem205 Tmem223 Tmem97 Tnfrsf12a Tomm22 Tram1 Trap1 Tsen34 Tspan3 Tspan31 Tst Ttc13 Tubb4b Ube2l6 Ugdh
UGT1A6 Uqcc2 Uqcrc2 Urod Uso1 Usp14 Usp18 Usp5 Vdac3 Vmp1 Vps29 Vps72 Vtn Wdr1 Wdr83os Wsb2 Ywhah
